CPC006 A375 24H-a112550.cdx-11.1
Homo sapiens, Enrichr library LINCS L1000 Chem Pert

Set type: genes differentially expressed after treatment with a drug or compound
Resource: https://clue.io/

Up-regulated or higher (94):
MNAT1, ATP2A3, RBM15B, ATAD2, SDHAF3, THAP11, SYT11, CDHR1, JPT2, DNAH9, ATP6V0A2, TMEM39B, CDC14A, EIF3M, VEGFA, GAR1, RENBP, CDH3, HNRNPH2, ALDH7A1, GGCX, PLCE1, EXOSC4, BRD3OS, NR0B2,
CRTAP, COL8A2, DCAF10, PAX4, CNTN1, BUB1, WASHC3, ITGB1BP1, AKR1C2, UNC93B1, CABP5, CTBP2, C5, COL4A3, NR0B1, CBLL1, PRKAG2, PDLIM1, CCL5, CASP8, ENTREP3, YME1L1, LAMP2, AKT1, ASRGL1,
PSORS1C2, CYP2W1, SLC19A4P, LSM14A, PPP1R14B, FRS3, HSD17B11, CYP2E1, FOXE1, ALG12, GRID2, JUN, LMX1B, CCDC144A, DRD2, RETREG2, PLS1, CEP76, EPN2, PPARG, DNMT3L, DYNLT3, PGGT1B, ARID5A, SNCA,
FSCN1, LAMB1, ADCY2, COLGALT2, DYNC2LI1, PRDM16, NPM1, ABR, FSD1, FBXO9, ERBIN, C2CD5, GDI2, CPD, MARS1, RPA2, MAIP1, GRIK1, CCDC30

Down-regulated or lower (24):
ADA, ADK, ARHGAP15, ARID1A, ASAP3, C19orf53, CALM1, CASKIN2, CD69, CTTN, CYLD, DDR1, DNAJB5, EBP, FAM215A, FGFR3, GHRHR, GNRHR, GZMH, HNRNPL, KCNA6, NTRK2, NUMA1, PPIG
